Set: LJP009 PC3 24H-dabrafenib-0.37
Species: Homo sapiens
Database: Enrichr library LINCS L1000 Chem Pert
Set type: genes differentially expressed after treatment with a drug or compound
Resource: https://clue.io/

Up-regulated or higher (37):
- TRD (T cell receptor delta locus)
- PSAT1 (phosphoserine aminotransferase 1)
- XPOT (exportin for tRNA)
- ID1 (inhibitor of DNA binding 1)
- MTSS1 (MTSS I-BAR domain containing 1)
- ME1 (malic enzyme 1)
- UCHL1 (ubiquitin C-terminal hydrolase L1)
- PSPH (phosphoserine phosphatase)
- MAFF (MAF bZIP transcription factor F)
- ITM2A (integral membrane protein 2A)
- PBX3 (PBX homeobox 3)
- FZD1 (frizzled class receptor 1)
- MTHFD2 (methylenetetrahydrofolate dehydrogenase (NADP+ dependent) 2, methenyltetrahydrofolate cyclohydrolase)
- DDIT4 (DNA damage inducible transcript 4)
- TRAF5 (TNF receptor associated factor 5)
- TMEM47 (transmembrane protein 47)
- CHAC1 (ChaC glutathione specific gamma-glutamylcyclotransferase 1)
- MAL (mal, T cell differentiation protein (MAL blood group))
- NRCAM (neuronal cell adhesion molecule)
- JUNB (JunB proto-oncogene, AP-1 transcription factor subunit)
- GARS1 (glycyl-tRNA synthetase 1)
- IGFBP5 (insulin like growth factor binding protein 5)
- PTPRN2 (protein tyrosine phosphatase receptor type N2)
- ACOX2 (acyl-CoA oxidase 2)
- PALLD (palladin, cytoskeletal associated protein)
- ROBO1 (roundabout guidance receptor 1)
- LCN2 (lipocalin 2)
- BASP1 (brain abundant membrane attached signal protein 1)
- CEACAM5 (CEA cell adhesion molecule 5)
- PHGDH (phosphoglycerate dehydrogenase)
- BGN (biglycan)
- PLEKHB1 (pleckstrin homology domain containing B1)
- TRDV3 (T cell receptor delta variable 3)
- LGR5 (leucine rich repeat containing G protein-coupled receptor 5)
- PTPRD (protein tyrosine phosphatase receptor type D)
- PLAGL1 (PLAG1 like zinc finger 1)
- ASNS (asparagine synthetase (glutamine-hydrolyzing))

Down-regulated or lower (27):
- CCL18 (C-C motif chemokine ligand 18)
- SPRR1B (small proline rich protein 1B)
- BPHL (biphenyl hydrolase like)
- SCGB1D2 (secretoglobin family 1D member 2)
- TIMP1 (TIMP metallopeptidase inhibitor 1)
- H1-2 (H1.2 linker histone, cluster member)
- CD9 (CD9 molecule)
- S100A8 (S100 calcium binding protein A8)
- SCGB2A2 (secretoglobin family 2A member 2)
- ENPP2 (ectonucleotide pyrophosphatase/phosphodiesterase 2)
- RNASE2 (ribonuclease A family member 2)
- FBP1 (fructose-bisphosphatase 1)
- S100A2 (S100 calcium binding protein A2)
- DSP (desmoplakin)
- PGK1 (phosphoglycerate kinase 1)
- MPO (myeloperoxidase)
- PLIN2 (perilipin 2)
- KIT (KIT proto-oncogene, receptor tyrosine kinase)
- JAG1 (jagged canonical Notch ligand 1)
- TCL1A (TCL1 family AKT coactivator A)
- SPRR1A (small proline rich protein 1A)
- ANXA2 (annexin A2)
- CAB39 (calcium binding protein 39)
- CX3CL1 (C-X3-C motif chemokine ligand 1)
- DPP4 (dipeptidyl peptidase 4)
- MMD (monocyte to macrophage differentiation associated)
- FGF13 (fibroblast growth factor 13)
